Organism: Homo sapiens
Source: Enrichr library LINCS L1000 Chem Pert Consensus Sigs
Set type: genes differentially expressed after treatment with a drug or compound
Resource: https://maayanlab.cloud/sigcom-lincs/#/Download

Up-regulated or higher (248):
ABCA1, ABCA8, ADGRG6, ADIPOQ, AGR2, AHNAK, ALCAM, ALDH1A3, AMIGO2, AMOTL2, ANXA1, ANXA3, APOD, APOLD1, ASAP2, ASPM, ATP9A, AXL, BAZ2B, BPTF, BRD8, BTG1, C2CD5, CBLB, CBR3,
CBX7, CCDC28A, CCN1, CCN2, CCNG1, CCNG2, CD55, CD93, CDIPT, CDK19, CDK7, CDKN1B, CENPE, CENPF, CHIC2, CIRBP, CITED2, COCH, COL18A1, CPS1, CREBL2, CSGALNACT1, CST1, CXCL12, CYTH1,
DAAM1, DDAH2, DEPP1, DEPTOR, DHRS3, DNAJA3, DNMBP, DOCK9, DUSP4, DUSP6, EAPP, EDN1, EFEMP1, EFNA1, EIF4B, ELK3, EPHA2, EPS8, ERBB2, ERBB3, F2R, F2RL1, FABP4, FHL2, FOXN3,
FOXO4, FRAT1, FSTL1, FXYD5, FZD2, FZD6, GABARAPL2, GABRP, GALC, GAS6, GBP2, GPRC5B, GRN, GUSB, HAUS4, HBP1, HECA, HNMT, HSD17B11, HSPG2, IGBP1, IGF1R, IGF2BP3, IGFBP4, IMPDH2,
INHBB, IRS1, IRS2, ITGB4, ITGB5, JADE2, JAG1, JMJD1C, JUP, KBTBD2, KCNN4, KDM5D, KIF14, KIF20A, KLHDC2, KRT23, LEPR, LIMS1, LOXL2, LRP10, LTBP2, LXN, MACF1, MAGED2, MARCKS,
MARCKSL1, MET, MFGE8, MGLL, MLPH, MRPS16, MT1E, MT1F, MT1G, MT1H, MT1HL1, MT1X, MT2A, MTMR11, MTUS1, MYC, MYH9, MYOF, NAV2, NBR1, NDC80, NET1, NOP53, NT5E, OPHN1,
ORAI3, OXTR, PAN2, PBX1, PCMTD2, PDGFC, PDK4, PHLDA1, PIK3IP1, PLAAT3, PLAT, PLAU, PLCB4, PLEKHA5, PLK1, PLK2, PLPP2, PLSCR4, PLXND1, PNMA2, PNRC1, PODXL, POLD4, PPP1R13L, PROM1,
PRSS23, PSIP1, PTCH1, PTX3, PXDN, RALBP1, RELB, REXO2, RFTN1, RGS10, RIN2, RPL36, RPS27L, RPS4Y1, RPS6KA5, RTN2, SEC14L1, SFRP1, SH3BGRL, SH3BP4, SIDT2, SIRT1, SLC35E2B, SLC38A2, SMAD3,
SORBS3, SORL1, SOX4, SOX9, SP110, SPOCK1, SPRY1, SPRY2, SPSB3, SRPX, STAT6, STON1, STX7, SYF2, TCF7L2, TCN1, TFAP2C, TFF1, TFPI, TGFBI, TGFBR2, TGIF1, TIPARP, TLE1, TM4SF1,
TMCO6, TNFSF10, TNIP1, TNKS, TNS3, TPM1, TPP1, TRIB2, TRIM22, TRIM8, TSC22D1, TSPAN4, TUBA1A, TXNIP, VPS28, VWF, WDR19, WDR45, WDTC1, WEE1, ZC3H4, ZNF217, ZNF586

Down-regulated or lower (240):
ACACA, ACAT2, ACTR2, ADGRL2, ADM, AFP, AGT, AK2, AK4, AKIRIN1, AKR1B10, AKR1C1, AKR1C2, AKR1C3, ALDH1A1, ALDOA, ALDOC, AMD1, AMMECR1, AOC1, AP1S1, APOC1, ASNS, ATP6V0D1, BANF1,
BCHE, BCL2A1, BNIP3, BRD2, CACNA2D2, CADM1, CALML4, CBX6, CCDC86, CCL20, CCNE1, CD300A, CD52, CDC25A, CEACAM6, CEBPG, CES1, CHORDC1, CIAO3, CKS2, COMMD8, COPS3, COXFA4L2, CPE, CSTA,
CXADR, CXCL13, CXCL8, CYB5A, CYCS, CYP4B1, DACH1, DBI, DDIT4, DDX39A, DEF8, DHCR24, DHCR7, DHRS2, DLD, DNAJA1, DNAJB1, DTL, EAF2, EIF1AX, EIF4EBP1, EIF5, EIF5A, ENO2, EREG,
FABP1, FADS1, FADS2, FAM162A, FASN, FEN1, FGFR3, FGFR4, FGG, FKBP14, FLRT3, FOLR1, FTH1, G0S2, GALNT14, GINS2, GLS, GNAI1, GPC3, GPI, GPNMB, GRWD1, GUCY1A1, HIGD1A, HILPDA,
HMGCS1, HMOX1, HSP90AA1, HSPA14, HSPA1A, HSPA4L, HSPA6, HSPB8, HSPE1, HSPH1, IDH3A, IDI1, IFI30, IFRD1, IL13RA2, IL1RN, INSIG1, INTS7, ISG20L2, ITGAE, ITM2C, ITPR1, JMJD6, KCNK3, KRT13,
KRT6A, LAMP3, LCP1, LRRC59, LSS, MAP7, MAPK1, MFAP4, MMP12, MRPL48, MRTO4, MSMO1, MSRB1, MYLK, NAMPT, NCLN, NDNF, NIP7, NME1, NQO1, OAT, ODC1, ORM1, P4HA1, P4HA2,
PAK1IP1, PARM1, PCDH9, PCOLCE2, PCP4, PCSK1N, PDSS1, PFN2, PGAM1, PGC, PGK1, PHGDH, PI3, PIK3R3, PIR, PKM, PLOD2, PNO1, PNP, POLE3, PON2, POPDC3, PPIF, PPP1R3C, PRKCZ,
PRPF4, PSAT1, PSPH, PTN, PTP4A3, QDPR, RAB5IF, RADX, RCAN2, ROBO1, RRAGD, RRS1, S100A14, S100A8, S100A9, SC5D, SCD, SCG2, SCG5, SCO2, SDF2L1, SDHAF3, SELENOT, SERPINA1, SFN,
SFTPC, SFTPD, SKP2, SLC1A1, SLC1A4, SLC2A3, SLC31A1, SLC6A8, SNRNP25, SNRPA1, SNX11, SPAG4, SPINK1, SPP1, SQLE, SRPRB, SRSF7, SSBP2, SSR1, STEAP1, TCEAL9, TDO2, TFRC, THAP12, THAP7,
TIGAR, TIMM17A, TMEM38B, TMEM45A, TMEM47, TMX2, TNFAIP6, TPD52, TUBB2A, TUBG1, TXNDC9, UCHL3, VLDLR, XPOT, YRDC

Gene list: Buparlisib
